Gene list: TRIM28_knockout_302_GSE32224
Species: Homo sapiens
Database: Enrichr library Kinase Perturbations from GEO
Study: GSE32224
Set type: genes differentially expressed after knockdown, knockout, mutation or overexpression of the named gene
Resource: http://www.ncbi.nlm.nih.gov/geo/

Up-regulated or higher (300):
LRRTM4, ANO2, LYSMD2, SERPINB3, IL7, HOXD4, ACSM2A, MFAP1, PSMB10, OPLAH, PDC, VAPA, ABCG1, PPARA, NRAP, NEMP2, LAMA4, RABGGTB, TMEM106B, CNR1, H3C3, CYLD, RESF1, CDR2L, AAK1,
IFT80, CKAP5, CES3, ACAA2, PDCD4, FTH1, TAB2, OR12D3, ARHGAP31, CUL3, GABRB1, NARS2, IRAG2, PFKFB4, CAB39, FNTB, MXD4, LIN7C, DNAH8, DDR1, ATF5, ZIC2, UGT2B17, OR2T1, ELAVL1,
IQSEC1, ORC4, PITPNB, DUSP26, NDRG3, NCKAP5, FYN, FKBP9, COLEC10, PUM2, WIPF1, PRPH2, CEP97, AFF1, CACNA1B, NTF3, SPN, SCYL2, ACTR10, LMCD1, UBA7, CTDSPL2, ABCA4, CDKN2D, CYB5R2,
KRT25, NYX, GCHFR, FECH, TSEN34, NCOA7, PRR5, NHLH2, GPAT3, TACR2, TRIM24, B3GNT2, INSL5, ERICH3, FERD3L, ZFP91, GAL3ST4, LOC100506944, P2RX5, MBL2, ZNF354C, MVD, ACOT9, NPR1, CRLF2,
FABP7, GKN1, ACADM, LRRC40, MAX, DNAJB6, ROCK1, BRS3, TPH2, NSG2, ZSWIM7, FIRRM, SLC6A15, SUV39H1, SLC22A14, THEM5, RBPMS2, FAM170B, MSTN, KIAA1549L, LY6E, FBXO31, SAE1, DDT, CLK2,
IL2RA, APC, GZMM, SDR16C5, MIGA1, TNS1, ENAH, CEP89, MAP3K8, MTMR1, IPCEF1, NR3C1, PAX4, CCNY, HMCES, CEP57L1, MMP3, CTHRC1, UBE2E2, PSME1, DOP1B, UBXN6, ADGRA1, MORC3, ELMOD2,
DDX3X, NRBF2, LPIN1, TRAPPC8, SPATA45, CHD4, CACUL1, IFNAR2, STK35, DAB1, CPN2, SAP30L, FMNL3, H1-2, ARHGAP9, CBL, PON1, HOOK3, ZNF541, TTLL12, ATPAF1, YPEL3, PLIN3, WDR73, PRKACB,
H3C1, PLEKHA5, CD3D, OR13A1, FSIP1, QKI, TEX46, JMY, MBD1, GPRIN3, BOLL, PGRMC1, CNOT7, LCP2, RNF215, KLC4, TOGARAM1, REST, IGDCC4, BPIFA3, ANKLE2, BCL2L1, POF1B, KBTBD11, ADARB2,
TSPYL4, CEP63, USP47, LNPEP, MECP2, ANKRA2, ZNF616, SPCS2, LZTR1, HIPK3, EDEM1, SNED1, SUN2, PAFAH1B2, SYT10, E4F1, SDC2, ABCA5, LSM14A, PYGO1, DCTN6, CHAF1B, DISP1, OXNAD1, CHMP1A,
PTCH2, BTLA, TULP4, AK7, SUMO1, LIME1, GTF2A1, CDC14A, APOBEC4, SNX32, NAV2, LEMD2, LIMK2, STAG1, SIPA1L2, ANTXR2, SP4, OSTM1, MTF2, HIVEP2, KLHL11, OR51M1, CDH11, PPP1R9B, CLIC1,
UBL5, PPHLN1, MAN1A1, SYPL1, EPC1, SUZ12, NCALD, CAPS2, SYBU, SART3, SYCE3, ZNF317, TNNC2, HSD17B4, RAB11B, CFAP20DC, ZNF426, PDK1, STRADB, SNX27, TENM1, PKHD1, CCDC175, PATE2, EXOSC3,
PGPEP1L, POPDC3, HVCN1, LRRC7, VPS54, DYNLT1, GRAP, REG4, RIPOR1, CYP2S1, PADI2, CNPY4, CRX, GLRA4, OFD1, RAB8B, DMXL1, ABR, IL36RN, TMF1, ATF7IP, UBE2R2, KIF5B, TADA2A, RXFP1

Down-regulated or lower (300):
CCT2, MRGPRX1, BPIFC, RTN4RL1, COQ7, MAPK10, PCDHGA4, LAMP1, CD2AP, BCAN, OR10A5, TXNIP, COL27A1, VIPR1, EEIG1, EMC8, C2orf42, CDC42SE2, NXNL1, CCDC120, GDF6, IFRD2, SHOC2, NOP58, EFNA4,
MANF, FANCL, NUS1, CPVL, THOC6, UBE4B, RECK, RPS6KA5, WASF3, EIF2B2, OR5J2, WDR75, E2F1, PSAT1, CDIPT, SFTPD, SGMS1, ARRDC2, FAM234A, TXNRD1, CERS2, TMEM147, AP1B1, EXOSC2, TYRP1,
RNASEH1, UGGT1, STX8, ISOC1, ZNG1A, SOAT1, ATP1B4, DDX54, IBSP, C1orf35, LHFPL6, COPB1, RCBTB1, NLE1, SRPX, CDV3, RPL15, HOXB13, PSEN2, MEMO1, C1QBP, CBLL1, RBMS2, NOC2L, PNLIPRP2,
CEACAM19, STRAP, UBL4B, KITLG, ZIC4, TBL1X, GRK6, TRIM31, OR2T6, BYSL, GYPC, PACC1, ADH5, PMM1, ITFG2, TTF2, TRIB2, PRSS12, C10orf90, CD9, HIGD2A, MCM3, IMPA1, MYCBP, NCBP1,
NXPE3, JADE1, UFL1, ZC3H10, PRKAR2A, UBE2M, HSPBAP1, ASS1, COA5, TMCC3, GTF2H2, BBC3, BTF3L4, CLPTM1L, TRPM8, MYO19, CXCL6, UBAC1, FBXO34, ACMSD, WDR3, CRP, PABPC4L, VPS50, YRDC,
SCAF11, AKT3, CEMIP, PPIC, CARD19, DNAJA2, NR2C2AP, RALYL, GPR176, TIPE3, SNW1, FDX2, DPP7, AHCY, RPL31, DPT, ZMPSTE24, ECRG4, BRPF3, KRAS, NEMP1, DUSP7, MTSS2, FN3KRP, USP28,
SPHK2, ANKH, CST8, TJP3, P4HA1, KMT5C, IRAK2, SNX19, MAGI3, CD5, ZNF592, BCL7C, PRXL2A, OR7G2, NAALAD2, GPSM2, INPP4B, TSSK4, PPP4R1, CDX2, PITX1, TRMT1, MRPL16, VOPP1, PRKD2,
CCL22, VSX1, ZNF334, PATL1, CD2BP2, CYP2R1, PCBP2, GRWD1, MOB1A, NOC4L, WDR43, LUZP1, KLHL2, AMIGO3, F2R, NT5DC3, LARP7, OR6C3, UFSP2, AMPH, DRD1, TTYH3, YME1L1, KRT15, MRPS28,
UTP15, TRABD2B, UQCRC2, MALT1, ESYT1, PECR, RAB5C, PGAP6, CHCHD2, METTL1, LRRN1, MGP, SLC30A7, ADAM29, NSUN5, MCMBP, HAX1, LATS2, PID1, MAPKAPK5, GUCD1, RCAN3, PRRC2A, HOXB1, EDA2R,
MAP3K14, CD55, FOXK2, TSR1, SIMC1, CCDC25, FHIP1B, IGFBP4, CCDC61, MINDY4, PPRC1, BBS9, CAAP1, SSRP1, DUSP11, MCM2, BCCIP, KCNA1, ADH1C, ADAM22, KDM7A, RIOX2, PELI1, GREM2, CABP7,
LRRC47, SINHCAF, SFT2D2, MRPL3, PPP2R2C, WASHC3, C9orf78, SFTPA1, MCCC2, BORA, UNC5CL, GART, HEXA, HEPH, NACC2, SHISA2, MED20, USP31, H19, DTNA, PPM1B, WNT8B, FBXL7, HID1, RPS15,
YJU2B, GSTO1, MSX2, WDR70, ABCC2, FASTKD4, TMEM109, SPRED2, PDAP1, RPP38, MANSC1, TRIQK, NAPA, BEST3, ZNF800, EXOSC6, F2RL1, LRWD1, BAMBI, SYNJ2BP, CZIB, CA12, ATPAF2, DIPK1A, CKMT2
